# FOLR3

Organism: Homo sapiens
Source: Harmonizome dataset LINCS L1000 CMAP CRISPR Knockout Consensus Signatures
Set type: gene perturbation
Association: gene-gene associations by differential expression of gene A following perturbation of gene B
Measurement: gene expression by L1000 assay

folate receptor 3 (gamma). This gene encodes a member of the folate receptor (FOLR) family, members of which have a high affinity for folic acid and for several reduced folic acid derivatives, and mediate delivery of 5-methyltetrahydrofolate to the interior of cells. This gene includes two polymorphic variants; the shorter one has two base deletion in the CDS, resulting in a truncated polypeptide, compared to the longer one. Both protein products are constitutively secreted in hematopoietic tissues and are potential serum marker for certain hematopoietic malignancies. The longer protein has a 71% and 79% sequence homology with the FOLR1 and FOLR2 proteins, respectively. [provided by RefSeq, Jul 2008] (NCBI Entrez Gene Database, 2352)

Increased expression (249):
RPS4Y1, JCHAIN, EIF1AY, CNPY3, SIRT3, CD9, NVL, KDM5D, SLPI, DEGS1, DHCR24, ID1, IL7R, SELENBP1, MZB1, TXNDC9, PLXNB2, GAS6, CD320, NNMT, LDOC1, IL1R1, LAPTM4B, SCNN1A, FOLR1,
DEFB1, DOCK4, SYBU, SLC26A2, GPC1, KRT17, XCL1, PGGHG, IGFBP2, KRT14, CXCL13, ZBED2, ELF3, ZNF544, KLK11, CST7, TSC22D1, WDTC1, MCOLN1, BIK, NUMA1, TPSAB1, DDX3Y, ACSM3, MYCL,
CYP4B1, FGG, ACP5, ZNF217, C4BPA, MEA1, FKBP9, CLDN3, IDO1, GNPTAB, P4HTM, GZMB, TMPRSS4, LBH, SCGB1D2, MUC16, NXN, CBS, BCAT2, ST6GAL1, BIRC3, ODC1, EFNA1, AGRN, CCN2,
CUL7, NUPR1, SEMA4C, CP, NARF, CXCL9, TMEM131, ORC5, CD151, MPRIP, FIS1, CIT, TAX1BP3, SHROOM2, DGS2, LRRC15, DHRS1, INHBA, JUP, RBCK1, RNASE1, ABCC4, CHKB, MICALL2, LYPD1,
APOBEC3B, PRUNE1, RBX1, TBC1D8, ALDH2, EPHX1, HOMER2, CLEC11A, APMAP, RNF144A, CNIH4, CD2, LCK, PSMD13, MLPH, CTNND1, RIPK4, NDRG1, KAZN, MAD1L1, SH3TC1, MAZ, CLU, MUC5B, KRT15,
CDS2, DNAJC12, PACSIN2, NKG7, FST, PTK7, PRF1, RANGAP1, ADAMTS1, KLK5, RAB13, PPIE, GCAT, ULK1, GZMK, TMEM14A, ESR1, GSTO1, CLIP2, XPNPEP1, GPNMB, LPAR1, TFDP2, RAB40B, LY96,
MMP9, DOCK1, KIAA0930, PEX6, LCN2, FHOD1, PSMF1, TMEM106C, PAEP, PNPLA6, MGMT, LMNA, CAPN1, S100A9, PIAS3, FAAH, CD8A, STYXL1, CLN3, HLA-DQB2, FBXO28, SUN2, CD3D, MCM7, SRGN,
NBAS, PDCD4, KLK8, ANPEP, TSPAN4, SCARA3, KLK10, LY75, CCNB2, PRKCI, PDE9A, SMPD1, LTB, MYO1D, GTPBP1, PLEKHF1, OVOL2, COL18A1, CABIN1, ARHGAP22, UROD, NBL1, C2, SMYD2, EXT1,
PAOX, CDKN1B, APOBEC3G, CISH, SERINC5, SH3BP4, GCA, JAG2, PIEZO1, SLC44A4, MDK, MIOS, TGFBI, GBA1LP, TNFRSF14, TBCD, NAT1, PCNA, RAB38, PDLIM4, GZMA, TRAPPC4, S100A14, PRSS8, S100A2,
YIPF3, WT1, BGN, OSBPL3, RASSF7, INPP5A, ATG4B, ANO10, GSDMD, PDCD10, SNRPB, CD6, FXYD2, PIMREG, EVI2A, COMT, CASP10, EHMT2, BPGM, TASP1, PRKCZ, SLC43A3, CYBRD1, KLRK1

Decreased expression (250):
XIC, GNAS, DMD, CHP1, CA2, MYBPC1, CD36, PROM1, ITM2A, FHL1, KLF2, RHOBTB3, BEX1, SCD5, SERPINA3, MARCHF3, FABP7, PDE8B, FABP4, GNA13, TFF1, OPHN1, ATP1A2, PEG3, SORBS1,
PNMA2, ACTG2, PDE4B, MEF2C, EIF5A, ANXA10, CAPN6, SAMD4A, MIR22HG, KCNJ16, AK4, AKR1B10, MPPED2, ABLIM1, PRR7, PLA2G2A, EIF2S3, TENT5A, JAM2, TCN1, STOM, ADH1B, AKAP12, S100A10, GATM,
ENPEP, GAD1, HSPB8, PTGIS, POSTN, MKNK2, CD83, CPE, FAM169A, TUBB2B, MEOX2, SPTBN1, SLC16A1, IFI27, GOLGA8A, ACTB, COL15A1, EDN3, SCAMP1, REV3L, ADAMTS5, ALDH1A1, PLP1, FGF9, CHD7,
HACD3, SERPINB8, DTNA, TCEAL2, S100P, RNF128, TMEM47, REG3A, ME2, EML4, CEP43, ITGA6, TTN, TUBB2A, EDNRB, THBS4, TAC1, IFRD2, FMO1, HIPK3, PBX1, ADM, DES, ABCG2, GJA1,
VCAN, TNIK, KANK1, SMC1A, SEMA6A, HOMER1, SPINK2, STK10, CCL14, EXOC5, ISL1, TESC, TIMP4, OGN, RGS5, SRPX, ACTC1, CANX, SOBP, NPM1, SPINK1, SRSF1, HOPX, FRY, ARID4A,
GATA6, ELOVL2, DCLK1, CCDC86, B4GALT6, TFPI, SH3GL2, ARHGEF6, ANGPT1, AP1S2, CTSE, EDEM3, PDZK1, GPX2, ANOS1, CDV3, MED1, TAF9B, ADGRL2, DHRS2, ENC1, MGP, ABCA8, MYOZ2, KLF4,
IL6ST, ZBTB38, KLHL41, DACT1, PLN, PDIA3, AQP1, LOX, MORC4, SCRG1, PRKD3, CFD, CASQ2, COX7C, MPO, FMO2, ZFPM2, LDB3, DNAJC3, ATP8B4, EMX2, RRAGD, HERC5, SLC35G2, KLF9,
ACTN2, LRRC59, SPRR3, TFF2, ZNF281, FLT1, PDLIM3, TSC22D2, PLOD2, GKN1, FOXN3, ELL2, PCSK5, DKK1, IGF2BP3, NEAT1, LYN, ARHGAP32, CDC42SE1, IARS1, RNFT1, EEF1A2, SET, CALB2, TCTN2,
SNAP25, LGI1, LIPG, SMPDL3A, SELL, HHEX, F3, ZIC1, ADAM28, NPR3, SLC2A5, HTR2B, SOX11, TAGLN2, MAP1LC3B, ABHD17B, PTGER4, KPNB1, FNDC3B, HSD17B2, PLSCR4, PLPPR4, CSRP2, MDFIC, GSN,
TNNC1, ISG20, LMCD1, EGR1, ATP6V1G1, COX5A, EGFL6, AGT, ACKR3, CTNNA2, TRAF3IP2, GAP43, CREM, CNR1, SMAD4, NFIB, DUOX2, RPL36, TASOR2, DIO2, AHNAK, IKBKE, MN1, MYOM2, MPDZ

Link: https://ncbi.nlm.nih.gov/gene/2352
